# Alox5 Exhibits Drug-Sensitizing Mll-Rearranged GSE94840 1

Organism: Mus musculus
Source: Enrichr library RNAseq Automatic GEO Signatures Mouse
Set type: genes differentially expressed between conditions of a GEO RNA-seq study

Up-regulated or higher (250):
Rhbdl3, Plekha7, Arid1b, Pcdhb16, Hoxa1, Ccdc7b, Nopchap1, Top3b, Tmem9, Serp1, Cd59b, Myo1h, Nrg2, Glt1d1, Fbp1, Atp1a2, Gm29284, Faf1, Tmem158, Reep3, Dip2c, Gm2163, Zfp872, Gm2666, Soat1,
Caskin2, Gm10644, Sgip1, Gpc1, Slc46a3, Fbl-ps2, Noct, Nat8f4, Rapgef5, Hoxa5, Pde3b, Gucy2c, Tceal1, Rassf10, Ptch1, Snx2, Eid2, Cdk5rap1, Dcbld1, Grap2, Gas2l3, Chil3, Hoxa10, Gm12543, Laptm4b,
Zfp1003, Rhbdl1, Gm2619, Dpp4, Ccdc122, Ccdc40, Cpne8, Gm28308, Zbtb8a, Plekha5, 1700001O22Rik, Fam135a, Thnsl2, Gm3534, Spata31f1a, Ptpdc1, Cracd, Irak1bp1, Cchcr1, Evpl, 2510009E07Rik, Zfp9, Nln, Erbin, Ddx43,
Abcg2, Hook1, Pcnx1, Mgat5, Sp110-ps1, Heatr5a, AC132444.5, Rps16-ps2, Hoxa9, Gbp3, Mllt3, Ppp1r42, Thbs4, Cgnl1, Maged1, Ppp1r14c, Rapgef2, Ly75, Sfmbt2, Pdcd4, Pmp22, Adamts3, Trpv2, Rpl18-ps1, Gm17081,
Aox1, As3mt, 2810025M15Rik, Chst3, Mak, Zxda, Fdx1, Pcdhb17, Arhgap29, Fcer2a, Pcdhgb5, Rhoh, Nfkbil1, Chmp1b2, RP23-325D10.3, Prxl2a, Gm2011, Wdr31, Map9, Rpl17-ps5, Echdc2, Lrig3, Gm10647, Ehbp1, Cmah,
Ctf1, Fbn1, Snx9, Gm5345, Pak1, Clec11a, Kif24, Elane, Grk3, Pnp2, Fbln2, Col19a1, Smoc1, Sh3pxd2a, Dram1, Sorcs2, Psma1, Dnajc10, Plekha8, Gm7061, Rbm12b1, Gm16042, Mpnd, Tmem215, 1700003E16Rik,
Pgrmc1, GM10040, Chrna2, Slc7a2, Slc38a6, Nid2, H2ac4, Apoo-ps, Trim66, Kif21a, Marveld1, Smim14, Zxdb, Adarb2, Sp140l1, Plin3, Mpzl3, Kcnip3, Adgrf3, Tbkbp1, Dkc1, Ralgps2, Lca5, Zdhhc2, Traip,
Hoxa3, Ext1, Rpl13-ps5, Gm7609, Cyp4f39, Sntb1, Selenot, AC125149.3, Cdc42bpa, Pcdhb19, Lbp, Ppp1r21, Gm16181, Oaz2-ps, Pcsk9, Gm15433, Alox5, Cibar1, Rnf227, AC133103.1, Cdyl2, Dzip1l, Pcdhgb6, Gm10600, Rab3gap1,
Elovl6, Dennd5b, Zik1, Hoxa6, Gm20656, Scnn1a, Hebp1, Gm13302, AC168977.1, Rab7b, Skap2, Hectd1, 5730596B20Rik, Grb10, Erbb3, Ggt5, Sbf2, Evi5, AC139131.1, AC132444.1, Gspt2, Rab6b, Csprs, Plcd1, Gm14410,
Akap17b, Gm10601, Pxk, Srgn, Sgsm1, Msl3l2, Myo10, Sp140l2, Esx1, Phip, Gm21778, Sema6b, Eeig1, Zfp239, Hoxa4, Zswim5, Tcf24, Rapgefl1, Zfp287, Rnpep, Nxf7, Gm3883, Gm5859, Heg1, Cdkn2c

Down-regulated or lower (250):
1700012B09Rik, 4930438A08Rik, Abcb9, Abcc5, Abcg1, Abhd17b, Ablim1, Acsbg1, Adam15, Add3, Adgrb1, Adgrg1, Adpgk, Agpat4, AI464131, Ak3, Aldh1l1, Ankrd13b, Arhgap21, Armcx4, Arsb, Ass1, B3galt1, B4galt1, Bag2,
Bambi, BC100530, Bcl11b, Btk, Cacna1b, Capn2, Ccdc170, Cd200r3, Cd200r4, Cd34, Cd44, Cd79b, Cd84, Cd93, Cdc34, Cdv3-ps, Cebpe, Cemip2, Cfap53, Chchd2l2, Chd7, Chdh, Chst12, Cib3, Ckap4,
Ckm, Clec12a, Col5a1, Coro2a, Cox7c-ps1, Crip1, Cstdc4, Ctdspl, Cttn, Cyp2r1, Dab2ip, Dgat2, Diaph1, Dio2, Dnah8, Ednra, Ehhadh, Elf1, Emb, Emid1, Emilin2, Hlf, Epsti1, Erg, Espn,
F13a1, F2r, Fam20a, Fat1, Ffar4, Flnb, Fnbp1, Fnbp1l, Foxp1, Fut8, Gata2, Gcnt1, Gdf11, Glipr1, Glis3, Gm13690, Gm14288, Gm15387, Gm20521, Gm28661, Gm6741, Gm6829, Gm8091, Gm8935, Gm9775,
Gm9923, Golim4, Gpc3, Gpr18, Gpr65, Gstt3, Gsr, Gxylt1, Hif3a, Hip1r, Cpd, Hp, Hsh2d, Ifi30, Ift70a1, Igdcc4, Ikzf2, Il2rg, Impdh1, Ints1, Iqgap2, Itgal, Itgb7, Kcnn4, Krt10,
Krt18, Lat, Layn, Ldb1, Lgals3, Ltb4r1, Ltf, Ly6e, Ly6k, Mapk13, Mdga1, Me2, Mex3a, Mfge8, Mfng, Mgll, Miga1, Mrap, Mx1, Myadm, Myo16, Ncoa4-ps, Ngp, Nol3, Nol4,
Notch3, Nrgn, Ntaq1, Oaf, Olr1, Padi4, Papss2, Paqr8, Pcdh7, Pcdhgb4, Pde2a, Pear1, Pglyrp1, Pik3ip1, Pla2g7, Plod3, Rbp4, Ppargc1a, Prdm16, Ptk2, Ptprcap, Ptprf, Ptprr, Pxylp1, Radx,
Rag2, Rapgef3, Rassf5, Rbbp9, Ripk3, Rnf145, RP23-108H19.3, RP24-560O24.2, Rpl36a-ps1, Rps4l, Rps6ka2, Rps6ka3, Samd9l, Sdk1, Sec16b, Sh2d1b1, Sh2d1b2, Sh3bgrl3, Sh3glb1, Slc22a17, Slc22a3, Slc28a2, Slc2a3, Slc35g3, Slc39a4,
Slc5a11, Slpi, Smad3, Smim40-ps, Spns1, Spns3, Stc2, Stfa1, Stfa3, Susd1, Syne1, Sytl1, Tbc1d10c, Tbl1x, Me1, Tesc, Tgif1, Thy1, Tiam1, Ticam2, Tinagl1, Tjp1, Tlcd2, Tnfrsf9, Tnks,
Tpd52, Tpm4, Trib3, Trp53i11, Tshz1, Tuba1a, Txndc5, Ubash3a, Uggt1, Upk1a, Vamp7, Vipr2, Xpc, Xylt1, Yaf2, Zbtb16, Zc3h7b, Zcchc3, Zfp36l1, Zfp747l1, Zfp783, Zfp987, Zfp988, Zfpm1, Znrf1

Study: GSE94840
